Organism: Homo sapiens
Source: Harmonizome dataset Carcinogenome Chemical Perturbation Carcinogenicity Signatures
Set type: small molecule perturbation
Association: gene-small molecule perturbation associations by differential expression of gene following small molecule perturbation
Measurement: gene expression by L1000 assay

Decreased expression (6):
MRPS2, UBE3C, TENT4A, BASP1, PPP2R5E, PAEP

Set: CRCGN017_MCF10A.TP53.M_24H:F17
1,2-dibromoethane 32.98 um perturbation at 24 h in MCF10A.TP53.M (Carcinogenome)
